Set: Tolcapone_NCI-H2122
Species: Homo sapiens
Database: Harmonizome dataset Tahoe Therapeutics Tahoe 100M Perturbation Atlas
Description: Tolcapone perturbation in NCI-H2122 cell line (Tahoe Therapeutics)
Set type: drug perturbation
Association: gene-drug perturbation associations by differential expression of gene following drug perturbation
Measurement: gene expression by RNA-seq

Increased expression (100):
ITGA2 LAMC2 SPTBN1 FNDC3B NR3C1 HSPA5 IMMP2L AKAP12 EGFR KRT17 EFNA5 IGF1R SMAD3 HERC4 NKD1 PLOD2 HSP90AB1 AFF1 ARHGAP5 MT2A HNRNPU MACF1 TJP1 BAIAP2L1 GBE1
SAMD4A ZSWIM6 CRIM1 MED13L KYNU DTNA ZMYM2 LMO7 MYH9 IGF2BP2 ELL2 PHLDB2 TBC1D8 RPL19 GLS2 SBF2 ARIH1 FLNB IGF2BP3 DSPP ABTB2 SMYD3 STK17A PLEC CLIP1
RPS12 RND3 AKT3 NALF1 TNFAIP8 MPRIP MAST4 CDCP1 SYNE2 ITGB1 EXT1 RICTOR RAPGEF6 RPS3 MRPS6 KCNK1 SH3KBP1 ASH1L VEGFC YTHDC1 CD59 SOX9 KCNH8 ARB2A JMJD1C
ALCAM FOSL1 AREG PPP2R2C GIGYF2 NAV2 RUNX1 KLF6 BCAR3 PMAIP1 ETS1 LHFPL6 RNF213 RNF145 AHNAK2 HECTD1 ABL2 IER5 WNK1 WWOX ERC2 KAT6A OASL HNRNPA1 DYNC1H1

Decreased expression (100):
- PDE4D (phosphodiesterase 4D)
- SLC7A2 (solute carrier family 7 member 2)
- GRB10 (growth factor receptor bound protein 10)
- ATOSA (atos homolog A)
- MMAB (metabolism of cobalamin associated B)
- PITPNC1 (phosphatidylinositol transfer protein cytoplasmic 1)
- ERO1A (endoplasmic reticulum oxidoreductase 1 alpha)
- SCD (stearoyl-CoA desaturase)
- TXNRD1 (thioredoxin reductase 1)
- SRPK2 (SRSF protein kinase 2)
- IFIT2 (interferon induced protein with tetratricopeptide repeats 2)
- FDPS (farnesyl diphosphate synthase)
- FAM107B (family with sequence similarity 107 member B)
- NAMPT (nicotinamide phosphoribosyltransferase)
- GPCPD1 (glycerophosphocholine phosphodiesterase 1)
- EPS8 (EGFR pathway substrate 8, signaling adaptor)
- GCLC (glutamate-cysteine ligase catalytic subunit)
- TRA2A (transformer 2 alpha homolog)
- B4GALT5 (beta-1,4-galactosyltransferase 5)
- RIOK3 (RIO kinase 3)
- TNPO1 (transportin 1)
- SREBF2 (sterol regulatory element binding transcription factor 2)
- TAX1BP1 (Tax1 binding protein 1)
- ZMYND8 (zinc finger MYND-type containing 8)
- KMT2E (lysine methyltransferase 2E (inactive))
- MKLN1 (muskelin 1)
- HMGCS1 (3-hydroxy-3-methylglutaryl-CoA synthase 1)
- ATP2C2 (ATPase secretory pathway Ca2+ transporting 2)
- ATXN2 (ataxin 2)
- PIAS1 (protein inhibitor of activated STAT 1)
- TCF7L2 (transcription factor 7 like 2)
- NCOA3 (nuclear receptor coactivator 3)
- CYP51A1 (cytochrome P450 family 51 subfamily A member 1)
- ACSL3 (acyl-CoA synthetase long chain family member 3)
- MDM2 (MDM2 proto-oncogene)
- ANKRD12 (ankyrin repeat domain 12)
- FN1 (fibronectin 1)
- YWHAZ (tyrosine 3-monooxygenase/tryptophan 5-monooxygenase activation protein zeta)
- S100A8 (S100 calcium binding protein A8)
- STAU1 (staufen double-stranded RNA binding protein 1)
- DICER1 (dicer 1, ribonuclease III)
- MYO6 (myosin VI)
- TC2N (tandem C2 domains, nuclear)
- H3-3B (H3.3 histone B)
- RPL23 (ribosomal protein L23)
- PIK3C2A (phosphatidylinositol-4-phosphate 3-kinase catalytic subunit type 2 alpha)
- RAB11FIP1 (RAB11 family interacting protein 1)
- ELF3 (E74 like ETS transcription factor 3)
- CSGALNACT1 (chondroitin sulfate N-acetylgalactosaminyltransferase 1)
- NPTN (neuroplastin)
- UBE2H (ubiquitin conjugating enzyme E2 H)
- SLC6A6 (solute carrier family 6 member 6)
- CLINT1 (clathrin interactor 1)
- USP3 (ubiquitin specific peptidase 3)
- PRKRIP1 (PRKR interacting protein 1)
- FTH1 (ferritin heavy chain 1)
- CTNNB1 (catenin beta 1)
- SPSB1 (splA/ryanodine receptor domain and SOCS box containing 1)
- PTGES2 (prostaglandin E synthase 2)
- FTL (ferritin light chain)
- PDE3A (phosphodiesterase 3A)
- ZNF644 (zinc finger protein 644)
- ITGA5 (integrin subunit alpha 5)
- MUC16 (mucin 16, cell surface associated)
- PTBP3 (polypyrimidine tract binding protein 3)
- HELZ (helicase with zinc finger)
- SMCHD1 (structural maintenance of chromosomes flexible hinge domain containing 1)
- RBPJ (recombination signal binding protein for immunoglobulin kappa J region)
- LRBA (LPS responsive beige-like anchor protein)
- ARID4B (AT-rich interaction domain 4B)
- ARHGEF12 (Rho guanine nucleotide exchange factor 12)
- TMEM41B (transmembrane protein 41B)
- NPEPPS (aminopeptidase puromycin sensitive)
- TAOK3 (TAO kinase 3)
- SVIL (supervillin)
- LMTK2 (lemur tail kinase 2)
- SNX9 (sorting nexin 9)
- RBMS3 (RNA binding motif single stranded interacting protein 3)
- BBX (BBX high mobility group box domain containing)
- UBXN4 (UBX domain protein 4)
- SMG1 (SMG1 nonsense mediated mRNA decay associated PI3K related kinase)
- TMEM123 (transmembrane protein 123)
- NCOA7 (nuclear receptor coactivator 7)
- EPSTI1 (epithelial stromal interaction 1)
- FNBP1L (formin binding protein 1 like)
- LGALS3 (galectin 3)
- MSMO1 (methylsterol monooxygenase 1)
- KIF13B (kinesin family member 13B)
- SMG7 (SMG7 nonsense mediated mRNA decay factor)
- POTEF (POTE ankyrin domain family member F)
- USP34 (ubiquitin specific peptidase 34)
- TRRAP (transformation/transcription domain associated protein)
- KDM7A (lysine demethylase 7A)
- MIS18BP1 (MIS18 binding protein 1)
- ADAM17 (ADAM metallopeptidase domain 17)
- SPAG9 (sperm associated antigen 9)
- CEACAM6 (CEA cell adhesion molecule 6)
- MAP4K5 (mitogen-activated protein kinase kinase kinase kinase 5)
- SEMA3A (semaphorin 3A)
- CEACAM5 (CEA cell adhesion molecule 5)
